Gene list: CPC001 VCAP 6H-tyrphostin ag 1478-10.0
Species: Homo sapiens
Database: Enrichr library LINCS L1000 Chem Pert
Set type: genes differentially expressed after treatment with a drug or compound
Resource: https://clue.io/

Up-regulated or higher (21):
- GRID2 (glutamate ionotropic receptor delta type subunit 2)
- STXBP2 (syntaxin binding protein 2)
- DNMT3L (DNA methyltransferase 3 like)
- CRBN (cereblon)
- ITGB4 (integrin subunit beta 4)
- CORO1A (coronin 1A)
- DNAH9 (dynein axonemal heavy chain 9)
- PRKAG2 (protein kinase AMP-activated non-catalytic subunit gamma 2)
- C2CD5 (C2 calcium dependent domain containing 5)
- JUN (Jun proto-oncogene, AP-1 transcription factor subunit)
- ASRGL1 (asparaginase and isoaspartyl peptidase 1)
- GREM2 (gremlin 2, DAN family BMP antagonist)
- COCH (cochlin)
- DCAF10 (DDB1 and CUL4 associated factor 10)
- LINC03124 (long independently transcribed non-coding RNA 3124)
- RRP8 (ribosomal RNA processing 8)
- AKR1C2 (aldo-keto reductase family 1 member C2)
- ADH5 (alcohol dehydrogenase 5 (class III), chi polypeptide)
- CCL25 (C-C motif chemokine ligand 25)
- RBM15B (RNA binding motif protein 15B)
- CREB1 (cAMP responsive element binding protein 1)

Down-regulated or lower (6):
- NOTCH1 (notch receptor 1)
- APOE (apolipoprotein E)
- EML3 (EMAP like 3)
- CRLF1 (cytokine receptor like factor 1)
- B4GALNT1 (beta-1,4-N-acetyl-galactosaminyltransferase 1)
- FKBP4 (FKBP prolyl isomerase 4)
